Set: PDAP1
Species: Homo sapiens
Database: Harmonizome dataset CM4AI KOLF21J CRISPRi Gene Perturbation Atlas
Description: PDGFA associated protein 1. The protein encoded by this gene is a phosphoprotein that may upregulate the PDGFA-stimulated growth of fibroblasts and also downregulate the mitogenicity of PDGFB. The encoded protein in rodents has been shown to bind PDGFA with a low affinity. [provided by RefSeq, Dec 2010] (NCBI Entrez Gene Database, 11333)
Set type: gene perturbation
Association: gene-gene perturbation associations by differential expression of gene A following perturbation of gene B
Measurement: gene expression by RNA-seq

Increased expression (284):
ZBTB16, CARD14, ZNF492, OR52H1, ADCK5, RAI2, FUCA1, PLIN1, NCMAP, GFRA2, TINCR, PROB1, CMYA5, SOX7, LURAP1L, SVEP1, KLHL33, PCDHA4, IL12RB1, TM6SF1, OR2A1, FPR3, AKAP6, CFHR3, GJA5,
TMPRSS11D, PLEKHG4, CACNA1F, ADAM33, AOX1, CLEC5A, CRIP2, PLK5, SUSD5, ABI3BP, CRYGA, HYPK, GRIN2C, ADH6, MYO16, LGALS4, OXCT2, TMEM217, LILRB3, XCL2, ASB16, LBP, SLC23A1, PDF, FAM221B,
ARSI, ADAMTSL5, PTGER1, RPL3L, SH3RF2, CLCN2, CRLF2, SPMIP7, CCDC163, TENT5C, MYOCOS, PNMA8B, SQOR, OTOA, RAG2, YPEL4, CLDN18, AHNAK2, FMO3, TBC1D3L, GARIN1A, DEFB131B, LIAT1, STRIT1, LOC107985101,
LINC02762, DRC3, SPMIP8, PNMA8C, LOC124902436, LOC124902694, C20orf204, CCDC196, JHY, TFF3, PAPOLB, PRR14, C1QL3, RNF113B, PDE1B, NPIPB9, CBLN1, ARHGAP9, SP140, ACTA1, PEX12, VSX2, FOSL2, TMEM179, S100G,
DOK1, SMTNL1, LAMA4, TBC1D9, CDKL4, CCDC102A, NPIPB7, GDF6, GPR82, DNAL4, BCDIN3D, ATP2B3, TNFRSF1B, RFX5, SERPINI2, CLCNKB, LRRC17, MAVS, NAT16, JPH2, ADIRF, EFCAB5, ADRA1A, ADORA1, RBM24,
PPP1R3G, LSMEM2, IGSF6, GREM2, ITGB3, ANKRD63, C12orf60, CWH43, TDRD12, CDK20, PMP2, MROH8, MBOAT4, OR2F1, APOH, RND1, IGFBP7, SYNPO, SNX33, FBXL22, TEX11, EGR2, THBD, ZNF671, ZNF471,
CPM, CNGB3, PPP1R36, VAV1, UFSP1, STK31, ERVV-2, PRSS22, FGF9, DNAH2, ESPNL, TLDC2, WNT4, NR4A2, SYT3, GAD2, PARP9, CCDC172, PLXNA2, HMX3, HLA-DQB1, THSD1, C3orf18, NRSN2, NODAL,
CFAP126, SEL1L2, ANPEP, MMP19, KCTD4, SHBG, CDPF1, COL12A1, INCA1, OR14A2, ASCL2, IL20RB, CACNG3, NAT2, PANO1, KLHL10, CD37, RGS17, GTF2IRD2, YIF1A, SLC9A5, ELMOD1, RNPS1, ARID4A, GPLD1,
ALDH1A3, NDRG3, SLC60A1, EYS, NRM, SPATA24, CAPS2, FTH1, RPRD1B, RNF24, ZNHIT3, PPP2R2C, AP1G1, KCNB2, ZNF800, MB21D2, CDC45, MRPS30, ADISSP, ZBTB9, TSC22D4, ZNF766, SPATA21, MX1, SPSB1,
HSF2BP, PCP4, SLC6A11, DDX60, ZNF266, MRI1, RPS6KA5, CDCA7, SNAI3, CD9, RECQL, ABHD3, POC5, LUC7L3, KDELR2, RANBP9, EMB, BAZ2B, FREM2, RALGAPA2, SRSF3, EFL1, LRP3, POLR1H, PHKA2,
SCO1, OGT, CEP104, KRCC1, PHGDH, POU5F1B, FKBP1B, NRG1, BTBD8, ADAMTS2, DENND4A, PKHD1, PTGDS, C11orf98, TMEM14A, GALR3, NRTN, CACHD1, VCX, VPS37A, RAB3GAP2, ANO2, C12orf75, NALF1, FAM117A,
TBCA, SPDL1, LRRC9, TPST1, INTS13, CEP89, RPLP2, CEP162, MBIP

Decreased expression (167):
TRMT2B, CCDC15, ZNF85, MLH1, TIPARP, TIGD7, AP4S1, RAB3A, NAA10, FCHSD1, SCRIB, CHST3, SYT9, CALHM6, GNPDA2, MOB2, LRP5, ZNF395, FLT1, ELK4, PLBD2, STK17B, ENTPD7, PDE4A, M1AP,
AKR1C3, CCDC9, CLGN, HEMK2, NAP1L4, FAM107B, NUBP2, CD24, POLN, TSEN15, TMEM101, SIRT4, CTDSP1, CREB5, NLRP2, CORIN, TSC22D3, APBB3, STRN3, NAA40, PLK3, GNG11, DCLRE1B, EIF1AD, PDZD7,
TMEM238, ZIC1, C1QL1, C1QTNF3, ADGRB1, ADGRB2, GIPR, PIWIL2, HSH2D, TLE2, ZCWPW2, INSYN2B, ISG20, MAGEA4, ROBO3, MVK, ABCC8, ELFN2, CNNM1, SCARA3, PHLDB3, NRIP3, OR3A2, AGAP5, ME3,
FAHD1, STAB1, GDPD5, PLD2, MAOB, SOWAHD, SLC13A4, ABCB9, GADD45B, DMRTA1, SV2B, CAMK2B, DIABLO, NFKBIE, MYCBPAP, GPRC6A, SPRYD3, SLC35F6, PLAC8L1, SLC22A2, PAQR4, FAM47E, GNMT, ARTN, C22orf15,
DCP2, BCAS4, SPAG7, NEBL, ACOT11, PRRT2, SORT1, SPDYE3, KCTD7, TNRC6B, GPR63, COMMD10, CACNB4, RPL22L1, DDX25, MCEE, ZNF718, ARHGAP28, AUP1, VAPA, ERAP1, CENPT, ATP10A, PCDH10, FIGNL2,
SPNS1, SURF2, KIT, WAPL, PKIB, MCTP2, WDR4, HDAC6, BRF2, BRSK2, NBPF19, SH2B2, GPR37, MAP4K2, TSSC4, ZNF79, RFESD, ZNF514, POMZP3, NOTCH1, COX6C, SYT11, DCAF13, TRMT44, COCH,
LSM1, SNRPG, RFWD3, ARL14EP, ARHGEF12, ZSCAN32, TLCD3B, GPR141, RAB31, GEMIN5, GIPC1, PCSK5, JADE1, ZBTB18, GEMIN8, MED23, GAREM1
